# AE-03-BM76_0.01uM

Organism: Homo sapiens
Source: Harmonizome dataset NIBR DRUG-seq U2OS MoA Box Gene Expression Profiles
Set type: drug perturbation
Association: gene-drug perturbation associations by differential expression of gene following drug perturbation
Measurement: gene expression by RNA-seq

Dose=0.01uM, Gamma-Aminobutyric Acid targeting GABRR1 (Novartis, 119)

Increased expression (1):
- APRT (adenine phosphoribosyltransferase)

Decreased expression (1):
ABHD4

Link: https://pubchem.ncbi.nlm.nih.gov/compound/119
